# MFI2-AS1-ASO_G0228109_06-DEGs

Organism: Homo sapiens
Source: Enrichr library FANTOM6 lncRNA KD DEGs
Set type: genes differentially expressed after knockdown, knockout, mutation or overexpression of the named gene
Resource: https://fantom.gsc.riken.jp/6/

Up-regulated or higher (72):
RNVU1-21, CD68, SQOR, TXN, EDA2R, KRT19, LINC01291, BBC3, FBXO32, PGAP3, BRI3, ABCA1, PHLDA3, SERP2, RRAD, RILP, ADAMTSL4, SLC25A15, BCL2L1, PARP3, ATOH8, MICOS10-NBL1, IRF2BP2, TIMP4, CD22,
GSTA4, TLR4, H1-0, MAPKBP1, GNPDA1, SESN1, LOC100422399, GLRX, MUC12-AS1, KIF9, AMZ2, FDXACB1, FAM162A, LINC02491, SLC44A1, PAMR1, PODXL, S100A3, TOX2, AHNAK2, MT1E, MT1X, ADIRF, FDXR, ID3,
C1QTNF5, FOXQ1, RPSAP52, RPS27L, AGAP11, RIPK3, CDKN1A, ANGPTL2, HSD3B7, FAM43A, LNCTAM34A, BCL2L11, ADCY4, PIK3IP1, ROBO4, CD9, ACVRL1, GPX1, ZNF185, LOC730101, CLMB, UBALD2

Down-regulated or lower (233):
A2M, ABI3BP, ACKR3, ADAMTS3, ADCY7, ADCY9, ADGRG6, AGAP1, AK5, AKR1C3, AKT3, ALDH6A1, ALG3, AMBRA1, ANKRD11, ANKRD36C, APCDD1L, ARSB, ATP6V1E1, ATP8B1, BPTF, BRF1, BRWD1, BTBD19, C1orf220,
CAMK4, CASP8, CCDC80, CCDC88A, CCN2, CCNF, CD58, CDC23, CDH13, CDH2, CENPC, CEP170B, CEP70, CHLSN, CHN1, CHRM2, CHST11, CNOT6L, COL11A1, COL18A1, COL21A1, COL4A2, COL5A3, COQ10B, CRYL1,
CTIF, CTNNA1, CXCL6, CYBRD1, CYTOR, DCAF5, DCAF6, DHX33, DIAPH2, DIAPH3, DIO2, DIP2C, DNAJC3, DOCK10, DOCK11, DYRK1A, EDNRB, EGFR, EIF4G3, EIPR1, ELMOD2, EMSY, EREG, ERMARD, ERRFI1,
ETV6, EXOG, FAM171A1, FAM216A, FAM3C, FAN1, FAT1, FAT4, FBH1, FBN2, FBXL17, FBXO16, FGF13, FGGY, FHL2, FRMD3, GABBR1, GALNT14, GLIPR1, HGF, HLCS, HS3ST3B1, HYKK, IFT27, IGBP1,
IL7R, IQCB1, ISL1, ITGA4, ITGA8, JMJD1C, KDM4B, KHDRBS3, KIRREL3, LAP3, LAPTM4B, LDB2, LDLRAD3, LIMS1, LIN7A, LOC100996437, LOC105376156, LOC105377622, LRCH2, LSAMP, LTA4H, LUZP1, LYRM9, MACROD1, MACROH2A2,
MAP3K14, MAPKAPK2, MARK3, MBOAT2, MEIS2, MELTF-AS1, MGRN1, MIR4435-2HG, MIR99AHG, MKX, MPRIP, MRGPRF-AS1, MRPL19, MTCL3, MTM1, MTMR9LP, MVB12B, N4BP2, NAA40, NAGLU, NEFM, NFIA, NIPA1, NOD1, NR2F2-AS1,
P3H2, PAPPA, PCDHGA9, PCDHGB3, PDCD7, PDGFRL, PDLIM5, PEA15, PHKA2, PHKB, PHLDB2, PHRF1, PHYHD1, PIGQ, PIR, PLXNC1, PNPT1, POLE, PPP1CA, PPP1R13L, PRDX6, PRKAR2B, PRKG1, PRSS35, PSME4,
PTPRM, PTRH2, RAB11FIP3, RBL2, RBM47, RBMS3, REV3L, RNF213, ROCK2, RTKN, SDK1, SEC16B, SEMA3C, SEMA6A, SERPINB7, SERPINB9, SH3BGRL2, SLC38A4, SLC4A7, SLC7A1, SLCO2A1, SLIT2, SMARCA1, SMCO4, SNHG33,
SNTB1, SPAST, SPHKAP, STAU2, STIMATE, STIMATE-MUSTN1, SUCLG2-DT, SWAP70, TACC2, THBS1, TLN2, TMEM106A, TMEM259, TMEM62, TMEM8B, TMOD2, TNC, TNFRSF6B, TRAF3IP2-AS1, TSHZ2, UBE2V2, UBN1, VAPA, VPS13A, VPS8,
WHRN, WTAPP1, XPO5, YLPM1, ZBTB11-AS1, ZBTB22, ZNF215, ZNF462
